Organism: Homo sapiens
Source: BioGRID ORCS
Library: Avana (CRISPRn, knockout, Cas9)
Format: Pool, negative selection
Genes scored: 17670
Analysis: CERES
Hit criterion: Score.2 (FDR) < 0.05
Study: Meyers RM (2017), PMID 29083409

Hits (1823):
RAN, PSMA6, SNRPD1, EEF2, SARS1, SF3A1, EIF2S1, PHF5A, PSMA1, PSMA3, PSMD14, PSMD7, DONSON, NARS1, KPNB1, TXNL4A, ATP6V1B2, RPS20, POLR2L, CDC45, YRDC, POLR3A, SBDS, MASTL, CDC123,
LRR1, CDCA8, RRM2, DNAJC17, ANKLE2, CDC16, PCNA, ETF1, PSMB3, POLR2E, SNRPB, CCT3, CDK1, SNRPF, PRPF8, LSM2, MYC, SNRPA1, ATP6V0C, SMU1, SRP54, POLR2A, EIF4A1, RABGGTB, PUF60,
POLR2B, YARS1, BUB3, GINS2, AARS1, RUVBL1, SNRNP200, U2AF1, VCP, CHAF1B, SRSF3, MTBP, INTS11, ATP6V1F, SFPQ, WEE1, RNGTT, POLR3B, KIF11, ESPL1, PRPF19, PSMA5, PSMD6, PSMB4, CHMP2A,
SS18L2, POLR2I, CDC20, NDC80, PAFAH1B1, TBC1D3C, RPL18, TRAPPC3, GPN2, SEC13, CDC7, HNRNPK, EIF3A, BUB1B, FAU, MED8, VPS25, CWC22, ANAPC11, POLE, XPO1, DTL, NEDD1, PSMA4, RPS11,
SF3B5, GPN1, WDR43, DHDDS, SNRPD2, RPL4, RBM8A, EIF5, NEDD8, COPB2, SF3B3, BUD31, GINS1, SPC24, ALG11, XRCC6, SCAP, RRM1, EIF2B3, DUT, PDRG1, DBR1, FARSB, RPL37, MAK16,
RPA1, TINF2, RABGGTA, CDC5L, ATP6V0B, POLR1A, RPL23, COPB1, CLNS1A, MIS18A, RPL11, DTYMK, POLR1C, RBM22, HSPA9, CHMP6, XAB2, GTF2B, RPL12, TARS1, RPS29, MED11, TOP2A, KIF18A, CDC27,
POLR3K, AURKB, SNW1, PSMB2, PSMA2, PRELID1, PWP2, KARS1, CHEK1, RPL3, CIAO3, TSR1, RPS6, POLR2J, SF3A2, PLK1, UTP15, UBL5, ATP6V1A, CCNA2, CENPN, DDB1, POLR3H, CENPW, NUP93,
YJU2, USP5, FBXO5, RSL24D1, SF3B1, RPL8, LUC7L3, CNOT3, PPWD1, CKAP5, CCT4, NIP7, CPSF1, CTDP1, ELL, BIRC5, POLD3, SLC39A7, ERH, DHX37, SNU13, WDR82, RUVBL2, RPS16, HAUS1,
RACK1, PRC1, TRMT112, RPS9, PRPF31, NOP56, AIRIM, NUS1, SF1, TRAPPC8, CAPZB, ECD, CDC23, COPA, RPS17, EIF3I, NSF, TUBGCP2, MED30, NUTF2, EIF4A3, SAP18, BUD23, SNRPG, TRRAP,
SRSF7, SEC61A1, BRF2, NUP133, CSNK2B, CSE1L, NUDT21, EIF3CL, RPL14, RPL7, POLR3F, RBM25, PRIM1, TRAPPC11, DDX54, RPL27, SRSF2, CDK7, PRPF38A, RNPC3, AFG3L2, SDE2, RFC2, RPL17, POLR2D,
PCBP2, DHX15, ISCU, MMS22L, ATP2A2, U2AF2, SNRPE, PRPF38B, PFDN2, TBC1D3H, MCM5, CCND1, GGPS1, MFAP1, DDX49, DPAGT1, TIMELESS, OSGEP, RPL10A, GUK1, DYNC1I2, LSM8, CCT2, SUPT6H, ANAPC4,
CPSF2, RPS18, RCC1, COPS6, DYNC1H1, SF3B4, WARS1, PSMA7, RPL5, ABCE1, RPAIN, CRNKL1, RPLP2, NUP43, SBNO1, PRPF6, RPAP1, RPLP0, CFAP298, UTP4, POLE2, FBL, TANGO6, HNRNPC, RPL9,
POLR2C, RPA3, PRELID3B, TNPO3, RPS13, LSM7, RPS15A, EIF2B2, NCAPG, DYNLRB1, TICRR, INTS3, TRAPPC1, GEMIN5, RBBP8, RAB6A, SAE1, RPL18A, UBR4, NUP85, VARS1, HARS1, CARS1, POLR1B, PELP1,
GPN3, WNK1, RPL7A, RACGAP1, H3C15, SACM1L, PSMC6, MTREX, TRNT1, PI4KA, ANAPC2, CHAF1A, SF3A3, QARS1, SUPT16H, ATP6V1G1, SEH1L, THOC1, RPA2, NOP58, DAD1, SRBD1, CLP1, SNAPC1, CRCP,
POLR2G, LTO1, NACA, SKA3, PKMYT1, CHD4, EIF1AD, DHX8, PABPN1, MIS18BP1, PCBP1, VPS28, CHERP, MCM7, POLD1, RPL32, NCBP2, RBM14, DDX10, CNIH4, SSRP1, CTCF, PSMD1, KANSL3, KIF23,
HAUS5, ZMAT2, SPC25, DDX55, WBP11, RPL19, H2BC11, CDT1, INTS9, TRIAP1, FOXD4, WDR55, RANGAP1, NFS1, MED6, TOMM22, TUT1, SSU72, UBTF, COPS5, COPS3, SOD2, CPSF4, LONP1, NRDE2,
WDR7, URB1, SNRNP25, RRP12, ATP6V1E1, RPS19, PLRG1, SNRPB2, IMP3, THOC7, PSMC3, RPS12, UPF1, GSPT1, SNRPC, EXOSC8, WDR75, EFTUD2, LYRM4, RPL31, SAP30BP, PSMG4, ACTL6A, BANF1, TRAPPC4,
URI1, NIFK, SNIP1, KRAS, HMGCS1, NOP2, GMPPB, RPS25, RAE1, POP5, SMC2, SCFD1, SNRNP27, ORC6, ALDOA, SNRNP70, ACO2, IARS1, AHCTF1, WDR18, TONSL, WDR77, UQCRH, MCM6, EMC7,
ARCN1, EXOSC6, GINS4, METTL16, KAT8, RPS8, ARIH1, SPOUT1, TCP1, MCM3AP, EXOSC4, RNMT, IMP4, POLR2K, SNRNP35, NOL10, RIC1, DDX41, BYSL, MARS1, YPEL5, PMPCB, NOC3L, RAC1, PHB1,
PDCD6, MVK, ATP1A1, DNAJC9, SENP6, PSMD3, GNL2, SRP14, PSMD4, PCF11, MTOR, TTK, CDC6, PSMC1, RFC3, UBE2M, ZNF207, CCT8, UBE2I, ANKRD20A2P, CRKL, GTF2A2, ANAPC1, TUBG1, TOP3A,
PPP1R10, MCM2, CCNK, EIF3G, CENPK, PHB2, SNAPC5, SON, POTEG, PAXBP1, SPCS3, ESS2, POLR2F, STX5, TBCB, DBF4, MED17, SCD, SNRPD3, SYS1, EFL1, YARS2, RPS24, HSPA5, CLTC,
DDX56, TSPYL5, SUPT5H, HDAC3, SOD1, MED22, PRMT5, RPN1, AQR, RPL24, PSMC5, EIF3B, RPL37A, INCENP, UTP20, ZNF830, GRB2, PDCD11, ILF3, SLC7A6OS, PTPN23, JAZF1, PES1, YKT6, NAA50,
ARL2, KRABD5, IPO13, THAP1, MED4, DCTN5, WDR5, XRN2, TAF6, RPS27A, PMPCA, PPP1R8, NPLOC4, MAD2L1, CPSF3, FCF1, PSMB5, SYF2, NOP14, OR4F4, MED18, NCBP1, PAF1, SRSF10, WDR3,
ACTR2, HNRNPM, EXOSC2, BMS1, DNM2, UTP3, PFDN6, CCNB1, RSL1D1, OIP5, RAD21, NAPA, SGO1, VPS4A, NAA15, USP36, MCM4, DMAP1, GINS3, NOP10, CENPC, SYMPK, ECT2, BORA, AURKA,
SF3B6, TRPM7, NOL9, NRBP1, SMG1, ALG14, UPF2, PFN1, TUBGCP4, ELOB, TBL3, CENPT, RPS3A, ISY1, WDR12, POLA2, GAPDH, THOC5, TMA16, CACTIN, TARDBP, MAT2A, WDR74, NRF1, UBA2,
NOTCH2NLA, PPP1R12A, EIF2B1, RPS28, CDC37, PSMD13, EXOSC5, CDK9, UFD1, EIF3E, PPP2R1A, ATP6V1C1, TPX2, RPAP2, PMF1, NXF1, NUP205, MDN1, TRAPPC5, RAD51, ACTR8, SRP72, CHMP1A, LSM6, NUF2,
RPP21, PIK3C3, TLN1, TTC27, UBC, SLU7, NOP16, EMC3, PRMT1, POLR3E, ZNF492, COPZ1, RPL13, PPA1, CMPK1, PPAN, SNAPC2, KCMF1, NVL, RPS3, GTPBP4, PSMC2, SF3B2, EEF1A1, TOMM40,
GOSR2, GGTLC2, ESF1, RPL15, GRPEL1, ST20-MTHFS, GBF1, TIMM10, RPL35, NSA2, DDX24, MBTPS1, RPL36, SRSF1, KRR1, NUDC, NCAPG2, RFC5, TUBGCP5, TFIP11, DDX42, PDAP1, TMED7, EBNA1BP2, RPL27A,
HAMP, VIRMA, XRN1, PDCD2, HSPE1, RPL23A, IK, RHOA, RPLP1, COPS4, TERF2, PNN, HYOU1, CCT5, NMD3, ZMAT5, DARS1, KIN, FAM25G, RPTOR, HNRNPL, MRPS21, RBMXL1, SRP68, ZPR1,
SNAPC3, BCL2L1, CCDC174, PABPC1, TAF1C, ILF2, GARS1, PSMB1, RRS1, HEATR1, PPARGC1B, BRIX1, TXN, TBCD, ACIN1, ZNHIT2, BANP, LSM3, DDX6, DDX23, EP400, LSM4, RRN3, PCID2, TUBB,
BRD4, CHMP5, METTL14, NCAPD3, DDOST, ALG2, SNAPC4, TIPIN, AFG2B, PSMD2, CENATAC, CEP192, USPL1, RMP64, MPHOSPH10, NFYC, FARSA, GALP, RBM39, LARS1, ZNF559, PPP6C, BRF1, WDHD1, POLR2H,
EIF3D, TBCC, SPRTN, DHX16, RPS2, RPS14, ATP6V1D, ELP5, CR1L, FAM86B1, UBE2L3, TICAM2, AGAP6, VPS4B, H2BC13, WDR70, CHCHD4, PREB, NUP160, EIF4B, SUPV3L1, LSG1, CEP131, SMN2, SRRM1,
NUP88, PKM, ARGLU1, SMG5, RBBP6, CDK11A, GTF2A1, RBM19, NSMCE3, SART3, SNF8, CDC42, GEMIN6, HLA-C, RPS15, PPP4C, PPP1R7, PPIL2, ABCF1, SRSF11, RFT1, HAUS6, GMNN, DDX47, PTPA,
SMG6, SART1, RBM48, EIF2B4, MIS12, ORC1, RTF2, FMC1-LUC7L2, RPL38, U2SURP, POLR1E, SASS6, NUDT4, RPL17-C18orf32, INTS1, LETM1, EPRS1, BOP1, CIAPIN1, DCTN6, PAM16, RPP40, HYPK, NHLRC2, HNRNPH1,
PLK4, RPS5, TBC1D3B, IFITM2, RPL34, PGD, ARMC7, NOC4L, YAP1, RBM17, PPIE, INTS7, ACTR10, PAK1IP1, HGS, MRPL33, ATF4, RIOK1, AFG2A, PPIL4, RPL6, CYCS, COPS2, NDUFS5, MRPL21,
GJA3, SEM1, VHL, ATP6V1H, INTS4, ZNF236, NLE1, HSPD1, DDX20, RNF4, KRTAP5-7, FNTB, SNRNP40, NUP107, MED28, SETD1A, CUL1, CYC1, NELFB, PPP1R15B, PSMC4, RPS23, EXOSC7, COPS8, POLR3D,
PSMB6, TUBB8, INS, OR5K2, FIP1L1, MED26, VPS13D, PSMD11, ZNF407, POLR1F, DHX33, RPF2, STX18, THOC3, DCTN2, HAUS4, MRGBP, MRPL57, SKP2, ELAC2, DDX51, TTC4, CENPA, ZC3H8, CDCA5,
FERMT1, TUBGCP3, RRP7A, GOLGA8K, CIAO2B, SNUPN, NUCLEOLIN, ZNG1B, EIF2B5, PRPF4, SPCS2, EXOSC10, DDX11, ZBTB11, DDX19B, ILK, LCE1C, AQP7, CHCHD1, CIAO1, POT1, EIF1, RPN2, TSG101, LRRC37A3,
METTL3, KRI1, SPATA31A6, OR7A17, PYROXD1, NUP62, INTS5, PSME1, TEN1, COPE, NPAT, RPL36AL, AHCY, NUP214, MCM3, SMC4, MEPCE, HMGCR, RBM28, SKP1, RNPS1, GTF2H4, TGS1, USP8, ANAPC10,
KNL1, CNN2, H2BC14, RBBP4, CFLAR, KLC2, 729574, SFSWAP, TMED2, NOB1, CDIPT, RPAP3, IFITM3, STN1, STRAP, TSEN54, CINP, CTPS1, DPH3, TPR, MAD2L2, RPP14, H2BC4, MED7, PPIL1,
SMC3, NFYB, OR1D2, NUP153, PPY, ELP1, COG3, EXOSC9, TNNT2, SPDL1, DCLRE1B, POLR1H, MVD, YJU2B, CDC73, NMT1, INTS6, ZBTB17, ELP3, MED9, CDC40, HMGN2, GTF3C2, NUCB1, PSMD8,
LINC03124, IARS2, ZC3H18, ALG1L1P, VMA12, TOPBP1, NCAPH2, GOLGA6A, KRTAP4-2, ELP6, HJURP, SDC1, TUBA1C, OR1J1, PRPF40A, MYBBP1A, EEF1B2, XRCC3, RBBP5, ATP5F1D, VPS41, GNL3, GOLGA6L1, ROMO1, DNAJC8,
MYO1H, AKIRIN2, ENSA, PDE4DIP, CRLS1, TTI1, SMNDC1, XRCC5, DDX18, TMEM258, FOSL1, NBPF3, POLR3C, UFM1, PPP1CA, TPP2, IPO7, EIF4E, NAA20, RTCB, GTF3A, SUMO2, CMTR1, KAT5, NUBP1,
YAE1, HNRNPU, OTOP1, TAF5, RARS1, IPO11, UTP11, YY1, SRP19, PLA2G10, COX5A, FEN1, CEBPZ, PSMG3, UBE2H, CRIPTO, RRP15, NAT10, MARS2, CSTF1, NCKAP1, RPSA, RPP30, CCNH, MRPL53,
NDUFA11, KIF14, ETFB, ZNF468, IFT70A, GEMIN4, STRIP1, IYD, OR2M3, PPP1R2, UBA52, TPI1, FDPS, COPG1, BCLAF1, TFRC, WDR25, NOS1AP, CSTF3, ATP5MF, GRWD1, HINFP, BUB1, GET3, DNAAF10,
EIF3M, EEF2KMT, MRPS16, RPF1, URM1, ZNF284, GPS1, LRRC37B, AP2S1, C9orf78, ISCA2, MRTO4, USP39, NBEAL1, TAF7, WDR26, NDOR1, GET1, SEC16A, SHQ1, EXOC5, RUMY2, YEATS4, NCAPD2, TRAIP,
MNAT1, GTF2E2, SMARCB1, MED20, ANAPC5, EXOC3, PRPF3, CHLSN, ATP5F1B, LTV1, TMEM184A, PLEKHG3, SEC61G, ZNF763, PGAM1, CPSF6, EIF5A, UTP18, RBAK-RBAKDN, OR2T3, DDX27, SUGP1, CYFIP1, H2BC6, AP2M1,
H3-3A, ARHGEF7, NUP98, VPS51, DNAJA3, SDHD, ZNHIT6, MRPS11, PHAX, SRP9, NOC2L, PPM1E, TUBGCP6, GSDMA, MED1, PYM1, NDUFAB1, GTF2E1, JUNB, RGPD6, KRT10, MRPS23, NCAPH, MRPS6, PSMB7,
COX7C, HAUS8, ATP6V0D1, GFER, RPL26, EWSR1, TAF2, PSMD12, MRPL43, CSDE1, RPL7L1, RAB10, RTTN, RPS21, CSNK1A1, RPS7, STRN, TUBA3D, ACTR6, ZFP69B, PHF12, CHMP7, HSPE1-MOB4, EIF4G1, UBA3,
TMED8, RAD9A, UPF3A, GFPT1, ITGB7, VMA22, H3C13, NHP2, NUP54, ACHE, TSEN2, TIMM22, GOLGA8R, GSTT2B, CLSPN, HAUS3, TBCA, VPS18, TOR2A, DHPS, RRP1, INTS8, RAD51D, SNRNP48, ZSCAN20,
ELP2, GAK, TPT1, CCT6A, NDUFB6, EPN3, GTF2F2, EIF3H, CAMLG, WBP1L, CCNC, NOL7, TTC1, NOL6, POGZ, NOP53, OR1E2, USP37, PNPT1, SLC25A10, TARS2, RCL1, ERCC2, AGAP5, TERF1,
ATP5ME, ZNF253, NDUFB3, MOG, SLC7A5, SPTSSA, GOLGA6L6, ZNF317, MOCS3, NKX2-5, AAMP, ZNF816-ZNF321P, NDE1, RHEB, POU5F1B, ITGAV, CTNNBL1, EIF5B, GEMIN7, YTHDC1, PPP4R2, ZFP90, ALG1, GCN1, SDAD1,
FAM32A, SKA1, SMC6, MED29, TIPARP, MAEA, ARPC4, MRPL10, BCAS2, TIMM23, COX15, TTI2, MRPL12, PNISR, CBX1, GOLGA6L10, TUSC3, NAE1, UBAP1, SLC7A8, VARS2, PSG8, NDUFA2, SLC35B1, HIRA,
BTF3L4, SRPRA, OR11H1, MRPL55, PXN, SCRN2, CFL1, MINDY2, NDUFS1, WTAP, ZNF574, EIF4G2, MRPL41, SDHA, H2AC13, INTS2, ARPC3, MRPL45, DSCR4, DCTN3, PISD, HOXD13, EXOC7, ARRB1, TEAD1,
NDUFB7, CENPS, ZNF692, PPP1R11, CHGA, UQCRFS1, EIF3F, USH1G, RAD51C, TOMM20, SPDYE1, THG1L, COQ4, MRPL4, TIMM44, TRIP6, GPR17, POP1, PTBP1, MRPL15, MRPS31, EIF6, SPDYE2, LSM5, NPIPA1,
TTC7A, TIMM9, CAP1, ZNF442, TOP1, PTK2, CPNE7, CACNB3, TELO2, GMPS, BRD8, RBM42, CDK2, IDH3A, TMEM127, KCNC3, NUMBL, ZNF254, CHORDC1, LCN10, H2AC20, EMC1, ATP5F1E, COX6C, NSMCE1,
DR1, RIOK2, TADA3, MLST8, HMGB1, DDX21, HSPA13, KTI12, SSBP3, OSTC, HEXIM1, TEDC1, MYBL2, ZNF382, ERVW-1, MRPS14, RPS27, OR8D1, CCT7, OR7A10, TCOF1, MED21, MED24, ITGB5, STAT5A,
ISG20L2, GLRX5, H2AC12, RNF14, NDUFB9, SRRT, DENR, LURAP1L, RPRD1B, KRTAP5-9, MTPAP, MRPS27, TSFM, CCAR1, MCMBP, RSRC2, EDC4, TFDP1, SET, KRT18, RPL30, RBX1, JUP, PRP4K, NDUFAF8,
RTF1, RANBP2, MMS19, CBLL1, CWF19L2, SDHB, CTC1, MRPS35, CDH1, PWP1, SLC16A5, ZNG1C, OR2T4, DNAJB6, OR7D4, LIN54, GTF3C1, NPHS1, RFC1, CCDC86, RFFL, URB2, SREBF1, COQ2, SKIC8,
DCTN4, TUBA1A, CUL2, MZF1, CDK4, MRPL18, TUBB3, MRPL27, RCOR1, ZNF506, HGF, CRACD, UQCRC1, EFR3A, INO80, CYP2A13, ACTB, MYADM, TAMM41, ESPN, FGF10, RPL41, SPRR2G, DNTTIP2, WDR24,
SINHCAF, RPE, BHMT2, PNKP, ERICH6B, EMC4, OR6F1, ACTR3, TRIP13, ZBTB35, H2AC6, C8orf33, PNO1, CTAGE9, FAF2, SRRM2, PARS2, ELOC, CFD, KANSL1, PRORP, MST1, PDPK1, USF2, ERCC3,
NDUFB4, NUP35, ATL2, TOE1, MZT1, USP7, OR2C3, CXCL14, ZFC3H1, CPOX, BCAR1, OR8A1, NAA25, DSN1, NOPCHAP1, LENG8, VMP1, PSTPIP1, ATP5F1C, CIT, WDR46, EEF1G, OR4C6, NDUFA10, CRAMP1,
RBM33, CCDC59, RINT1, SGF29, UBE2N, COX5B, MYH9, NOP9, FRG2, FAM120A2P, ADSL, PRAMEF17, CXXC1, NSL1, ICE1, TRPV3, TIMM29, TBL1XR1, NBAS, NOLC1, BUD13, TNNT1, ARID3A, VRK1, SLC25A3,
CHMP3, FNBP4, ARGFX, WSCD2, CYS1, MED10, SDHAF2, OR2T5, POLD2, NDUFB8, DDX5, OR4F21, EXOC2, LINC02875, LCE1B, TMSB10, CENPE, METAP2, SPRING1, PPIA, MRPL49, RCC1L, CEP43, UTP25, OR4N2,
NAA35, SARS2, SLC39A5, TACC3, OR51E1, PPP1CB, PABPN1L, PFDN4, ATP5PO, PTCD3, GOLGA8N, IGSF5, MRPS5, SURF6, NSMCE2, BDP1, NUBP2, TAF10, ACTR1A, TEX10, RARS2, FAM133B, CCDC78, SH3RF2, TGFB1I1,
INTS14, LINC03040, MRPL16, GTF3C6, OLFML3, ANKS6, POTEC, RHOQ, KLHL11, SHOC2, MFN2, C19orf25, PDS5A, KANSL2, ADAR, NPB, ZCRB1, TPRKB, DPY19L2, EXOSC3, AAAS, CLDND1, CEACAM6, UTP23, NPEPPS,
MRPL39, DDTL, PELO, RFC4, NDUFA8, ING3, EARS2, NDUFA6, FETUB, RPL29, SLC35G6, NDUFS2, SUGT1, MRPS22, LAMTOR4, PRRC2A, DDX19A, WDR83OS, NDC1, CCDC144NL, PRPF18, COG1, ARF1, C12orf76, TXNL4B,
NOL11, ATP5F1A, MRPS34, OR4K1, PRKRA, DUXA, PEX1, HSP90B1, H2BC15, ZDHHC17, BET1, NDUFAF3, ABHD11, ECT2L, SAMM50, COX17, STIL, TMT1A, RPL28, SYT1, MEN1, CNOT9, REV3L, PGS1, ABCB10,
SPTLC1, DIS3, DLG1, MRPL38, KHSRP, NUP155, UQCRC2, ALYREF, CTU2, RAD17, MRPL34, FOXD4L6, OR4E2, CFDP1, C8orf44, ZNF480, NDUFC2, SRCAP, SEC62, CSF2, ANKRD11, PSD4, EIF2S2, NDUFV2, PGPEP1,
EXOC4, DDX59, LIN52, SLBP, FDXR, TIMM13, NDUFS7, REV1, MIMS1, PTPN1, POTEI, ZNF676, PC, MANF, NOL12, PPAN-P2RY11, PAK2, MRPL14, ATP5PB, NOM1, EPOP, CWC27, GTF3C5, LRPPRC, ESRRA,
EIPR1, CNOT1, GTF2H3, NOL8, TBP, CCNL1, TCF7L2, NPIPA5, UQCRB, VPS33A, RARRES2, ATR, HTT, OST4, CADM4, RSAD1, SRSF6, DEK, GRAMD1A, SPRR2F, NELFA, KDM8, DAP3, DOHH, OR8K1,
WDR86, TRIM49C, CEP68, JMJD6, GTF2H1, LYZL4, STARD7, PSMG2, CS, SMARCA5, TCERG1, ELOA3BP, BTBD9, ACTG1, RPS19BP1, TEX2, SIN3A, E2F6, FARS2, KLF7, PPP2CA, THAP11, UQCRQ, BICDL2, DDX46,
BIRC6, GNB1L, COX10, PLEKHN1, SEC23B, ZNF85, KDM2A, IPO9, SLC3A2, DLG5, LAMTOR2, RNF5, VTA1, SCAF1, CYB5R4, SDHC, BNIP1, CDC25B, TCL1B, MRPS24, CDK12, RTRAF, GARIN5A

Screen: Cell-essential genes in NCI-H747
To identify gene hits at an FDR < 0.05, ORCS estimated FDRs for the CERES Avana dataset using customized gold-standard positive and negative sets of genes. The custom positive set included genes essential in at least 90% of cell lines in both the CERES Avana dataset (PMID:29083409) and the 10 lines included in Bertomeu et al. (PMID:29038160). The custom negative set included genes essential in zero cell lines from one of the two datasets and in <=10% of the other dataset.
Cells: NCI-H747 (Colonic Cancer Cell Line)
Setup: Timecourse, 21 Days
Phenotype: cell proliferation
